# CPC014 NPC 24H-s1475-10.0

Organism: Homo sapiens
Source: Enrichr library LINCS L1000 Chem Pert
Set type: genes differentially expressed after treatment with a drug or compound
Resource: https://clue.io/

Up-regulated or higher (44):
APOA1, ARID4B, ATP2A3, BHMT2, BTG4, BUB1, C6orf47, C6orf62, CACNB2, CALCRL, CAPZB, CEP170, CLCN7, CMPK1, CNPPD1, COMMD8, CPNE3, DBP, EDAR, EXOG, FGA, FKBP14, H2AC11, HIC2, HLA-DOA,
ITCH, ITPR1, LRPAP1, MEF2C, MRPL12, MSX1, NFIB, NUP133, PIGB, PPP2R5E, QTGAL, RBM48, RNMT, SGCB, SLC35F2, STK10, TEX41, TFAP2A, TMEM97

Down-regulated or lower (70):
ABCE1, AKT1, ALDH18A1, ALX3, AMACR, ANK2, APEH, ARHGAP28, ARHGAP33, ASMT, B9D2, BET1, BHLHE40, BLCAP, CA4, CALM1, CD84, CDKN2D, CEP72, CLEC7A, COL10A1, COL11A1, COL16A1, CTBP2, DCUN1D4,
DICER1, EIF5A, EPM2AIP1, EPN1, FAM149B1, FAM153A, FAS, FOXO3, FZD1, GTF3C2, HAX1, HBB, HDAC6, HFE, HSPA13, INHBE, KAT7, KCNK7, KHDRBS3, KXD1, L1CAM, LAMB4, LAX1, LILRB3, MARCKS,
MAVS, NRIP3, OAZ2, OPRM1, PAFAH1B3, PDE4DIP, PMPCA, PODNL1, PPFIBP2, PPIA, PRPF18, PRY, PUF60, RADX, RFC2, RREB1, SLC26A1, ST8SIA3, TMT1A, UTP25
